Organism: Homo sapiens
Source: Enrichr library FANTOM6 lncRNA KD DEGs
Set type: genes differentially expressed after knockdown, knockout, mutation or overexpression of the named gene
Resource: https://fantom.gsc.riken.jp/6/

Up-regulated or higher (25):
- TMEM26 (transmembrane protein 26)
- FAXDC2 (fatty acid hydroxylase domain containing 2)
- STC1 (stanniocalcin 1)
- GK (glycerol kinase)
- ASS1 (argininosuccinate synthase 1)
- BMF (Bcl2 modifying factor)
- RIPOR3 (RIPOR family member 3)
- PGPEP1 (pyroglutamyl-peptidase I)
- ORAI3 (ORAI calcium release-activated calcium modulator 3)
- TRPA1 (transient receptor potential cation channel subfamily A member 1)
- LRRN4CL (LRRN4 C-terminal like)
- ISM1 (isthmin 1)
- VMAC (vimentin type intermediate filament associated coiled-coil protein)
- FABP3 (fatty acid binding protein 3)
- HSD17B14 (hydroxysteroid 17-beta dehydrogenase 14)
- SNED1 (sushi, nidogen and EGF like domains 1)
- SNTG1 (syntrophin gamma 1)
- CEMIP (cell migration inducing hyaluronidase 1)
- SLC7A8 (solute carrier family 7 member 8)
- OSR2 (odd-skipped related transciption factor 2)
- PLAT (plasminogen activator, tissue type)
- NPC1 (NPC intracellular cholesterol transporter 1)
- TCF21 (transcription factor 21)
- GREM2 (gremlin 2, DAN family BMP antagonist)
- PAMR1 (peptidase domain containing associated with muscle regeneration 1)

Down-regulated or lower (39):
KDM3B, DNAJB4, DGKD, DUSP1, DENR, RBM24, MYPN, TTTY14, FGF5, VPS8, ANKRD1, OXTR, KLHL9, BDKRB1, CDH11, NFYA, ADIPOR1, WWTR1, RGMB, PIGK, ADAMTS6, NCEH1, CD274, UGCG, NRG1,
RMI1, PRPS1, KCNE4, MACIR, GIPC2, F3, GRIA3, CCN2, BNC1, BRIX1, KRTAP2-3, ESCO2, SMURF2, C2orf74-DT

Gene set: AC016747.3-ASO_G0212978_02-DEGs
